Organism: Homo sapiens
Source: Harmonizome dataset CMAP Signatures of Differentially Expressed Genes for Small Molecules
Set type: small molecule perturbation
Association: gene-small molecule associations by differential expression of gene following small molecule perturbation
Measurement: gene expression by microarray

Increased expression (100):
ABCA1, ABHD3, ADAP2, ADGRE2, ALDH3A2, ALDH4A1, APOLD1, APP, AREG, ARNT, ATP5F1C, BCKDHB, BLZF1, CASP10, CCL20, CD86, CHN2, CLCA1, CREM, CSTF2T, DNAJB12, DOCK4, DUSP4, DYNC2LI1, EGR3,
EIF1, EIF2AK2, ELF2, EPHX1, ERAP1, FH, FOS, FTH1, FTH1P5, GK, GK3, GLIPR1, GPR183, HBEGF, HOXA9, ID3, IER3, IFIT1, IL18, IL1B, IL1RN, INHBA, ISG20, KIAA0753, KLF6,
KYNU, LMAN1, LOC642236, LRP12, LSM14B, MAP2K3, MAPK8IP3, MCL1, MCTP2, MED20, MOB1A, MPZL1, MT1HL1, NEAT1, NLK, NR1H3, NR4A1, NR4A2, NR4A3, OLR1, PAM, PCYOX1, PDE4B, PEX11A, PHLDA1,
PIP5K1A, PLAGL1, PLSCR1, PTGS2, RDH11, RHOB, RPS9, SAT1, SDC2, SLC16A10, SNX15, SNX16, SOAT1, SPAST, SRD5A1, STAT2, STX5, SYNJ2BP, TAX1BP3, TEX261, THBS1, TUT4, VAMP4, WIPI1, ZCCHC24

Decreased expression (100):
ADAMTS1, ALPK1, ANKRD55, ARMC7, B3GNT1, BRD9, C2CD2, CA2, CCDC86, CCNA1, CDIP1, CDK5, CLSPN, CTSG, DEAF1, DGLUCY, DLEU1, DNAJC11, DPH2, DRC8, ELP6, ENDOG, EVL, FAM174C, FAM53B,
FAM86B1, FBXL7, FERMT1, GPD1L, GRINA, GSE1, GUSBP3, HDAC5, IFRD2, IMP4, ITGAL, KIAA0930, LGR4, LPCAT4, LRRC37A3, LTBR, MACF1, MAK16, MAP1S, MAST3, MLC1, MRPL12, MRTO4, MYC, NABP2,
NAGPA, NFE2, NLRX1, NR1D2, NSD1, NTHL1, PAM16, PARPBP, PCYT2, PELP1, PFKM, PFKP, POLR1B, PRRG4, PRTN3, PTPRCAP, PUS1, PUS7, PYCR1, RAB3IL1, RFPL1S, RNF122, RPS6KA4, RRP9, RRS1,
RUVBL1, SALL2, SGTA, SIPA1, SLC17A9, SLC39A14, SLC9A1, SNHG20, SNHG3, SPATA2L, SRM, STBD1, SUZ12P1, TAF4B, TELO2, TERT, THBS4, TIMM13, TTLL12, TWNK, URGCP, VILL, WDR46, XYLT2, ZNF692

Set: genistein-1176
